# ARID3C

Organism: Homo sapiens
Source: CM4AI KOLF21J CRISPRi Gene Perturbation Atlas, Harmonizome

Up-regulated genes (233):
ZNF318, TEX12, FBLIM1, GUCA1A, DNAI3, GJD4, DMRTB1, NDST4, SRGN, GRAMD1B, OR10A6, MEX3B, GLUD1, GUCA1C, SIGLEC16, ZNF648, RNF113B, DMP1, PALMD, DMTN, PRDM9, PGM2, SLC31A1, NUGGC, SLC25A46,
UBP1, KRTCAP3, KCNJ5, SIRPB2, CCN3, MIS18A, CLPTM1L, NUDT18, FAM135A, SAMD5, GSTA2, OR3A3, SLC5A7, IRGM, PSKH2, CYTIP, ZNF560, KPNA7, PTH1R, THRSP, LY6G6D, CAPN8, PLIN1, LCT, PRSS36,
ATP13A4, TENT5D, OR5H2, ZNF441, AZGP1, HPGDS, CLDN22, SLC24A4, C19orf67, KSR1, KL, GJB2, SIM2, KCNH3, OR1L6, SPMAP2L, ARL14EPL, CNN1, CERKL, QRFP, CTAGE4, AGXT2, CST4, CCN5, WNT9B,
SCNN1D, BIRC3, ADD3, MYOM3, MICALL2, NTSR2, LRRC74A, GPR61, SLC36A2, PRR4, SQOR, CHTF8, AQP7, CLDN20, MRPL57, BCO1, NFKBIL1, LRRC10B, SARS2, PAX8, JUND, MFAP5, MMP13, ZNF831, IMPG2,
HIVEP2, FAM9C, SLC9C2, TGM3, FPR3, PCDHB11, RTL5, GYPB, PAK2, ANKRD26, HHATL, PRSS33, MTHFS, PTP4A1, OR3A1, H3-4, REG1A, FMO2, TREML2, SOST, AAK1, KCNJ4, CPLX4, PLAAT2, ADAMTS15,
USP2, MAPK11, MUC5B, NFAM1, NBPF3, TRPM5, PPP1R14C, GALNTL5, FGL1, CD48, C2orf66, FGFBP2, TRIM65, LOXL4, GIP, WFDC11, CDC20B, TLE7, NUP205, EPHB6, EFCAB9, ICAM5, STAP1, WFDC6, FAM131C,
PLA2G1B, PIERCE1, HSD17B13, OR4N2, SLC22A11, GIPC3, NEUROD2, CDK13, GPR146, CHRD, SPDYE9, DUSP29, CMTM2, TRPV6, NFILZ, C1QTNF9, IBSP, ASAP2, HBA2, H2AC1, MC1R, SRGAP1, SENP5, SERPINA11, TOE1,
GRM8, CIB3, ZMIZ2, LMOD2, CD19, NOTUM, HSPA6, KRCC1, TMEM235, KCNE1, MAGIX, GNRH1, GHRH, SLC39A12, PRSS55, CD6, GATA1, PHF24, PDCD1, MEIOSIN, FETUB, PCDHA8, MYH8, SCGN, LIX1,
OR13C3, ZNF593OS, ANKRD33, SLC6A4, KCND1, UTS2R, IGFN1, H2BW2, NELL1, TNFRSF13B, COQ10B, OR1C1, SFTA2, OR2AJ1, TLR6, EBF3, EFCAB3, TNFRSF6B, MAD1L1, C6, EVL, NUTM2F, ALOX15, SLC9B1, HELT,
SPATA31F3, PROX2, GARIN1A, GOLGA8M, CARD18, DMRTA1, ZNF181, GPR84
